Organism: Homo sapiens
Source: Enrichr library RNAseq Automatic GEO Signatures Human
Set type: genes differentially expressed between conditions of a GEO RNA-seq study

Up-regulated or higher (250):
ABCB8, ACOT7, ADA, ADAMTS17, AFG3L1P, AKR1B1, ANAPC15, ANAPC7, ANKRD18B, ANKRD9, ANO5, ARHGAP10, ARHGAP5, ASRGL1, ATP2B1, B4GALT6, BAMBI, BCKDHB, BEND6, BEX1, BMP2, C1orf198, CACHD1, CADM1, CADPS2,
CBX2, CCDC66, CD59, CD8A, CDC7, CDCA7, CDK14, CDKN3, CEP78, CHCHD6, CHTF18, CITED1, CKAP4, CMSS1, CNR2, COA1, COX7C, COXFA4, CPVL, CPXM1, CRY1, CRYL1, CYFIP2, DCBLD2, DDX11,
DDX12P, DLG5, DMAC1, DNAH14, DPH5, DSCC1, EBNA1BP2, EML6, ENGASE, EPAS1, EPB41L4A, EPB41L5, EPHA2, EPHB2, ERVMER34-1, FABP5, FABP5P7, FAM111A, FAM241A, FAM3C, FAM81A, FARSB, FBF1, FERMT1, FGFR3,
FJX1, FNBP1L, FOXA1, FZD1, GATM, GCLC, GGH, GOLGA2P10, GOLGA2P7, GOLGA6L10, GOT2, GPR63, GPR88, GPSM2, GSTP1, GUCY1A2, HADH, HAGH, HAUS5, HDDC2, HELLS, HERC5, HIBCH, HMGB1P5, HMGB3,
HMGN5, HNRNPA1L3, HOXA7, HOXB9, HRK, HSPBAP1, IGFBP2, IL12A, ILDR2, ILKAP, INPP1, ISOC1, ITFG2, JPH1, KATNAL2, KIF21A, KITLG, KLHL13, KLHL42, LHFPL6, LMO7, LRP4, LRRC1, LRRCC1, MAGI3,
MDFIC, MFAP4, MGAT4A, MMP2, MOCS2, MPC1, MRPL48, MRPS9, MRTFB, MSANTD3, MSRA, MT-ATP6, MT-ATP8, MT-ND4L, MT-ND6, MTND1P23, MTND4P12, MTUS1, MYO19, NASP, NHERF2, NKD2, NME1-NME2, NOL12, NOP56,
NSUN5P1, NT5C3B, NT5DC1, OAS3, OAT, OGDHL, PAK1IP1, PAX6, PCGF5, PEPD, PGAP4, PHC1, PIGT, PITHD1, PLCL2, PLEKHH1, PLGRKT, PLXNB1, PODXL, PODXL2, POLE2, POLR1F, POU3F2, POU4F1, PPIC,
PRDM13, PRICKLE1, PRR22, PRRT4, PRSS12, RAB15, RAB3IP, RASGRP2, RAVER2, RCBTB1, RIOX2, RNF144B, RP11-1280N14.3, RP11-299H22.3, RP13-608F4.5, RPL22L1, RRS1, RWDD1, RXYLT1, SCCPDH, SCFD2, SEC11C, SENP3-EIF4A1, SESTD1, SFXN2,
SH2D4A, SLC1A3, SLC25A5, SLC27A2, SLC37A4, SLC7A11, SMIM11, SPATS2L, SPIB, SRSF8, SSBP2, STAMBPL1, STK17A, TARBP2, TCF4, THEM4, TIPE3, TLN2, TMEM106C, TMEM237, TNFAIP8, TNFRSF21, TPRKB, TRAF5, TROAP,
TSC22D1, TSEN15, TSEN2, TSPAN12, TSPAN3, TST, TTC13, TTL, TWIST1, TYRP1, UNC13B, UQCC2, VAT1L, VIT, WASF1, WDR17, WDR62, ZBED3, ZBTB8A, ZDHHC14, ZDHHC23, ZEB1, ZNF511-PRAP1, ZNF593, ZNF704

Down-regulated or lower (250):
NEDD9, MKNK2, GGA2, DHTKD1, FNBP1, LSS, UBA7, GNA15, ZNF436, SFMBT2, ALDH1A3, LMO2, PLIN3, PFKFB4, CISH, NECAP2, USP11, PDZD7, POFUT4, ARHGAP44, TRPV2, CPNE2, ASAP2, SH2B3, MOB3A,
CLIC1, RAB6B, DUSP7, SLC2A3, SOX18, DGKG, JUND, INSIG1, LDHA, CCR1, HSD17B7, KIAA2013, SNRPN, TOR4A, PEA15, TMF1, ST3GAL1, ICAM1, MS4A7, PIM2, HMGCS1, ITPR1, MVK, AVPR2, LAIR1,
DENND10, RALB, MR1, MYO18A, ADAM10, SREBF2, MAFF, FASN, TNRC18, FLT3, IRF8, FDFT1, PTPRN2, TGFB1, CNTRL, VEGFA, BIN2, TRERF1, DPYSL2, PLOD1, TIFAB, SMAGP, MORC3, ZYX, PLEKHA2,
HYAL3, NDST1, JAG1, ECH1, RLF, FADS2, P4HA1, GIPC3, PJA2, DHRS9, MED13L, GYS1, STAR, APBB1IP, PGK1, TNFAIP3, PDK1, VGLL4, TNFSF9, NUMB, MXI1, BAZ2A, AK4, TNFRSF14, CNOT6L,
ARID3B, PIP5K1C, SLC2A1, MIR1915HG, SIDT2, PGAM1, MIER2, PLAUR, HMGCR, PPARD, ST6GALNAC6, ZNF395, DHCR7, STARD8, ZFP36, ITGAM, DOK3, USP32, VASP, ARRB1, TRIP10, TEC, FCGR1A, INPP5D, PECAM1,
FURIN, MRTFA, KDM4B, TBC1D2B, B3GNT2, DENND3, TIFA, SERINC2, LPCAT3, GOLM2, BNIP3, FLNA, NECTIN2, PLEKHO2, RGCC, MYO1C, PNPLA6, TMEM154, KIAA0513, MBTD1, ETV5, SQLE, SLC16A3, CYP51A1, MAP2K1,
NFATC1, ACAT2, GPR84, MTMR12, MYH9, CCL5, IDI1, BHLHE40, CAP1, USP31, PTK2B, IDH1, ACTG1, NR4A1, FGD4, LINC03040, ADGRE5, ITGB2, IRF2BP2, LAT2, ESYT2, ALDOC, FSCN1, IL4R, PLXND1,
MEF2D, EDEM1, CD300A, TMSB4X, TNFRSF10B, GMIP, FES, ERCC6, PFKP, WBP1L, VASH1, CSPG4, ZNF292, DIP2B, CD109, NEK6, PTPN6, PDE4A, RPS6KA1, ACSL4, HELZ2, LDLR, RASD1, SCD, DDX3Y,
SCUBE1, TNIP1, TGFBR1, PCYOX1, LONRF1, CSRNP1, APLN, ERBIN, SLC25A1, ATP10A, IL4I1, TPM4, ISY1-RAB43, BCKDHA, CHST13, VCL, JUNB, FADS1, BCL2A1, NCF1, AMPD3, IL1RAP, DIAPH1, ALDOA, DYSF,
IPMK, MSMO1, DLL1, ADGRE2, FLNB, DOCK6, UBASH3B, KIF17, KANK2, LDHD, DOCK8, SYTL3, PLXNC1, EGFL7, NCKAP5L, FIBCD1, HMX3, KDM5B, NFAM1, KDM1B, HIP1, MOB1A, RNASET2, NCF1C, MYADM

Gene set: Kmt2A Rearranged Molm14 Dot1L GSE149520 2
Study: GSE149520
